ETOPOSIDE
Homo sapiens, PTMsigDB

Category: sites that change under a drug in P100 assays

Proteins with sites that go up (50):
- ANAPC1 (anaphase promoting complex subunit 1): S688 up
- ARHGEF12 (Rho guanine nucleotide exchange factor 12): T736 up
- BAD (BCL2 associated agonist of cell death): S99 up
- BIN1 (bridging integrator 1): S331 up
- CASKIN2 (CASK interacting protein 2): S858 up
- CCDC8 (coiled-coil domain containing 8 subunit of 3M complex): S142 up
- CDC42BPB (CDC42 binding protein kinase beta): S1690 up
- CENPC (centromere protein C): T130 up
- CEP128 (centrosomal protein 128): S1008 up
- CEP170 (centrosomal protein 170): S359 up
- CFL1 (cofilin 1): S41 up
- CHAMP1 (chromosome alignment maintaining phosphoprotein 1): S214 up
- COPB2 (coat protein complex I subunit beta 2): S859 up
- CPEB2 (cytoplasmic polyadenylation element binding protein 2): S89 up
- CRYBG1 (crystallin beta-gamma domain containing 1): S75 up
- DCP1A (decapping mRNA 1A): S525 up
- DDX46 (DEAD-box helicase 46): S804 up
- DSTN (destrin, actin depolymerizing factor): S3 up
- ENSA (endosulfine alpha): S83 up
- FBL (fibrillarin rRNA 2'-O-methyltransferase): S124 up
- FGD1 (FYVE, RhoGEF and PH domain containing 1): S135 up
- FRMD4A (FERM domain containing 4A): S694 up
- HSPB1 (heat shock protein family B (small) member 1): S15 up
- HUWE1 (HECT, UBA and WWE domain containing E3 ubiquitin protein ligase 1): S3555 up
- INTS1 (integrator complex subunit 1): S13 up
- KAT7 (lysine acetyltransferase 7): T88 up
- KLC2 (kinesin light chain 2): S610 up
- LMNB1 (lamin B1): T20 up
- LRRC41 (leucine rich repeat containing 41): T327 up
- MARK3 (microtubule affinity regulating kinase 3): S419 up
- NELFE (negative elongation factor complex member E): S115 up
- NUCLEOLIN (nucleolin multifunctional protein): S67 up
- OSBPL10 (oxysterol binding protein like 10): S188 up
- PHLDB1 (pleckstrin homology like domain family B member 1): S563 up
- PPHLN1 (periphilin 1): S92 up
- PPP1R15A (protein phosphatase 1 regulatory subunit 15A): S143 up
- PUM1 (pumilio RNA binding family member 1): S209 up
- PWP1 (PWP1 homolog, endonuclein): S50 up
- RANBP2 (RAN binding protein 2): S1509 up
- ROCK2 (Rho associated coiled-coil containing protein kinase 2): S1361 up
- RPLP1 (ribosomal protein lateral stalk subunit P1): S104 up
- RTKN (rhotekin): S106 up
- SEPTIN7 (septin 7): T426 up
- SH2D3A (SH2 domain containing 3A): S145 up
- SRSF4 (serine and arginine rich splicing factor 4): S448 up
- TBC1D4 (TBC1 domain family member 4): S318 up
- TCF20 (transcription factor 20): S1259 up
- TCOF1 (treacle ribosome biogenesis factor 1): S906 up
- TPD52L2 (TPD52 like 2): S166 up
- ZFP36 (ZFP36 zinc finger CCCH-type): S186 up

Proteins with sites that go down (57):
- SPEN (spen family transcriptional repressor): S1380 down; S1382 down
- NOLC1 (nucleolar and coiled-body phosphoprotein 1): S538 down
- RALBP1 (ralA binding protein 1): S645 down
- DBNL (drebrin like): S275 down
- PPP6R2 (protein phosphatase 6 regulatory subunit 2): S771 down
- CCNL1 (cyclin L1): S374 down
- CNOT2 (CCR4-NOT transcription complex subunit 2): S165 down
- PRP4K (pre-mRNA processing factor kinase PRP4K): Y849 down
- BAG3 (BAG cochaperone 3): T406 down
- ACIN1 (apoptotic chromatin condensation inducer 1): S561 down
- CDC42EP4 (CDC42 effector protein 4): S292 down
- NFATC2 (nuclear factor of activated T cells 2): S148 down
- TOP2B (DNA topoisomerase II beta): S1581 down
- CHAF1A (chromatin assembly factor 1 subunit A): T259 down
- LMNA (lamin A/C): S22 down
- HP1BP3 (heterochromatin protein 1 binding protein 3): S465 down
- PCM1 (pericentriolar material 1): T1294 down
- VIM (vimentin): T63 down
- MPHOSPH8 (M-phase phosphoprotein 8): S51 down
- U2AF2 (U2 small nuclear RNA auxiliary factor 2): S2 down
- TCP11L1 (t-complex 11 like 1): S55 down
- SRSF11 (serine and arginine rich splicing factor 11): S449 down
- PPIG (peptidylprolyl isomerase G): T358 down
- GPATCH8 (G-patch domain containing 8): S1107 down
- NDRG1 (N-myc downstream regulated 1): S330 down
- RBBP5 (RB binding protein 5, histone lysine methyltransferase complex subunit): S497 down
- PPP1R35 (protein phosphatase 1 regulatory subunit 35): S52 down
- ZC3H18 (zinc finger CCCH-type containing 18): S487 down
- PLEC (plectin): S21 down
- LRRFIP1 (LRR binding FLII interacting protein 1): S120 down
- RBM8A (RNA binding motif protein 8A): S24 down
- GPRIN1 (G protein regulated inducer of neurite outgrowth 1): S75 down
- NPM1 (nucleophosmin 1): S70 down
- PML (PML nuclear body scaffold): S505 down
- CAP1 (cyclase associated actin cytoskeleton regulatory protein 1): S308 down
- IGF2R (insulin like growth factor 2 receptor): S2409 down
- FOXK2 (forkhead box K2): S398 down
- PRKCA (protein kinase C alpha): S226 down
- PLEKHA2 (pleckstrin homology domain containing A2): S184 down
- RRAGC (Ras related GTP binding C): T394 down
- ATXN1L (ataxin 1 like): T330 down
- MKI67 (marker of proliferation Ki-67): S1207 down
- ADD1 (adducin 1): S12 down; S465 down
- LARP1 (La ribonucleoprotein 1, translational regulator): S774 down
- NCOA3 (nuclear receptor coactivator 3): S728 down
- PPP1R11 (protein phosphatase 1 regulatory inhibitor subunit 11): S77 down
- PITPNM3 (PITPNM family member 3): S928 down
- SRRM1 (serine and arginine repetitive matrix 1): S450 down
- LRRC47 (leucine rich repeat containing 47): S431 down
- PARVB (parvin beta): S7 down
- VASP (vasodilator stimulated phosphoprotein): S239 down
- OCIAD1 (OCIA domain containing 1): S108 down
- METTL14 (methyltransferase 14, N6-adenosine-methyltransferase non-catalytic subunit): S399 down
- POLR2A (RNA polymerase II subunit A): S1864 down
- FARSA (phenylalanyl-tRNA synthetase subunit alpha): S301 down
- SNIP1 (Smad nuclear interacting protein 1): S52 down
- TOR1AIP1 (torsin 1A interacting protein 1): S215 down

Proteins with sites that go both ways (3):
- FLNA (filamin A): S1084 down; S2414 up
- SRRM2 (serine/arginine repetitive matrix 2): T2409 up; T983 down; S876 up; S2702 down
- RPS6 (ribosomal protein S6): S236 up; S240 down
